Organism: Mus musculus
Source: Enrichr library RNAseq Automatic GEO Signatures Mouse
Set type: genes differentially expressed between conditions of a GEO RNA-seq study

Up-regulated or higher (250):
9530068E07Rik, Ablim1, Abr, AC109138.1, Ache, Ackr3, Acox1, Acss2, Adamts20, Adora1, Afap1l1, Ak4, Akap11, Akap6, Aldh2, Amot, Ankrd1, Ano6, Anxa4, Anxa6, Anxa7, Aox1, Apbb1, App, Aqp9,
Arhgef37, Armh4, Arpc1a, Asap2, Atrnl1, AW551984, B3galt2, Bcap31, Btbd8, C4b, Cacnb1, Camk2d, Camta1, Capn1, Capns1, Carns1, Casd1, Cask, Cblb, Ccdc152, Ccl27a, Cd28, Cd55, Cd9, Chrna1,
Chrnd, Chrne, Cilp, Cntnap2, Cobl, Col19a1, Col24a1, Col8a1, Cpne2, Cpxm1, Ctnna1, Cyb5r1, Cyld, Ddb1, Deptor, Dmd, Dusp29, Dvl1, Eda2r, Edc4, Efl1, Egf, Emp2, Erbb3, Etv5,
Fam171b, Fat1, Fgfr1, Fgfr4, Fibin, Flrt2, Frem2, Fsd1l, Gas6, Gbp6, Gdf11, Gga2, Glg1, Gm15387, Gm4149, Gm44126, Hacl1, Hhatl, Hmcn2, Hmgcl, Cpd, Hp, Hps5, Hras, Htra3,
Ift122, Igfbp3, Igsf1, Itga7, Itgav, Itgb1, Itgb6, Iws1, Jup, Katnal2, Kcnma1, Kcnn3, Mpp1, Klf5, Klhdc1, Klhl23, Klhl40, Lamb2, Lgmn, Lims1, Lmln, Lmo7, Lnpep, Lonp2, Lrp2bp,
Lrp4, Ltbp1, Macf1, Maged2, Map1a, Map1b, Map3k7cl, Mib1, Micu2, Mindy4, Mlec, Mpdz, Mrpl23-ps1, Mthfd1, Mustn1, Mvp, Mxra8, Mybph, Myf5, Myh1, Myh3, Myh4, Myh7b, Myh8, Myo9a,
Myog, Myom3, Ncs1, Necab1, Net1, Nin, Npnt, Nt5c2, Nucb1, Lnpk, Nxn, Osbpl3, Osbpl5, Ostn, Ovca2, Pam, Parm1, Patj, Pbx2, Peg3, Pgm5, Pak1, Plcl1, Plp2, Ppfibp1,
Ppp1r9a, Prkaa1, Prkar1a, Pkd1, Ptprd, Rab13, Rab15, Rab40b, Ralgps2, Rb1, Rbfox2, Rpl10a, Rtl6, S100a4, Sacs, Sall2, Scn7a, Sctr, Sec23b, Selenbp1, Serpinb1a, Sesn3, Sgcd, Sh2d4a, Sh3pxd2a,
Sin3b, Slc12a2, Slc35f5, Slc44a1, Slc44a2, Slc8a3, Sorl1, Ssh3, Sspn, St6galnac6, Stau2, Stom, Strip2, Sync, Tbc1d2b, Tceal7, Tgm2, Tiam2, Tigd4, Tmed9, Tmem150c, Tmem43, Tmtc1, Tmx4, Tnfrsf19,
Tpd52l1, Tppp3, Trim35, Trim56, Trim7, Trp53inp1, Trp63, Trub1, Tsc22d4, Ttc9, Tvp23b, Twsg1, Ube2g2, Ufsp1, Uggt1, Uvrag, Vcam1, Vwa5a, Wdr45b, Wls, Yap1, Zc2hc1a, Zfp275, Zfp641, Zfp704

Down-regulated or lower (250):
Tfdp1, Bach1, RP23-220F20.2, Apip, Ptpn3, Mad2l1bp, Tgif1, Lmod3, Ampd1, Wbp2, Cep83, Zwint, Aldh1a1, Chchd3, Jak2, Myl1, Stk35, Lsm12, Cul3, Acta1, Nos1, Atpaf1, Stk40, Uqcrc1, Sntb1,
Ppp3cb, Snrpn, Dglucy, Gm14326, Lrrc14b, Tnks2, Gm6210, Adss1, Sars1, Cacna2d4, Btg2, Trir, Camk2a, Mstn, GM17374, Isca1, Gnptab, Clip1, E2f6, Pfkfb4, Pdgfa, Tiam1, Cyb5b, Kpna4, Rxrg,
Aldh1a7, Atp6v1g1, Hoxc9, Ppp1r15a, Pde4d, Mrtfb, Hikeshi, Smox, 2410004B18Rik, Cabp1, Aars1, Cox5b, Ca3, Acot13, Fndc5, Rragd, Asb5, Arrdc4, Gyg1, Tmem120b, Ercc1, Dach2, Hspb6, Mical2, mt-Nd5,
Amy1, Larp1b, Slc15a5, Gars1, Plppr4, Gm8424, Irx3os, Ttc19, Cipc, Prkar2a, Mdga2, Pdha1, Rbm20, Sephs2, Ntmt2, Frzb, Kmt5a, Daam1, Hbegf, Mreg, Odc1, Vwa3b, Pds5b, Zfp943, Ccnk,
Dusp26, Tuba4a, Palmd, Zbtb18, Tex2, Me1, Mrpl23, Tlcd3b, Usp10, Ghr, Atf4, Rhoq, Tagap1, Pcca, Sppl2a, Apoo, Cops5, Gpt2, RP23-145I16.3, Lilrb4b, Vamp3, Eif2s2, Ddah1, Hdac3, Msrb3,
Gadd45b, Hoxc10, Gpcpd1, Gm28557, Smarcd3, Nt5dc3, Pm20d2, Kcng4, Satb1, Ighm, Washc5, Tigar, Suclg1, Stab2, Reep1, Ak3, Ube2f, H3c14, Brcc3, Depdc7, Ola1, Smyd2, Fam131a, Gm28437, Kcnab1,
Mpc2, Zfhx3, Txnip, Jade1, Ccdc146, Psma3, Calm1, Ybx3, Lrrc2, Lpin1, Ankrd13c, Efcab6, Tpm1, St8sia5, Mmd, Smim13, Itsn1, Tnni2, Klf10, Capza2, Kcnn2, Phyh, Yars1, mt-Co1, Neto2,
Cystm1, Ppp3r1, Nek7, Alpl, Oacyl, Optn, Slc4a4, Mfap3l, Tab2, Fsd2, Tpm2, Tnnt3, Slc47a1, Cited4, Alas1, Ung, Ostm1, Homer1, Eloc, Gm14295, Tbc1d1, Golph3, Lrtm2, Oxct1, Rab7,
Mettl22, Actr3b, Tnnc2, Cars1, Ret, Fundc2, Tmem100, Phka1, Gck, Csnk1e, Cpeb3, Ccdc6, mt-Co3, Bdh1, Mapk12, Gpd2, Nabp1, Ccdc91, Ttll7, Cdip1, Amd1, Gfm2, Frrs1, Bsg, Grb14,
Sqstm1, Cox20, Ppp1r14c, Adgrl1, Cmss1, Zc3h8, Mettl21e, Trak2, Kiz, Xtbd1, Ankrd40, Thbs1, Adamts8, H2bc6, AI314180, Lgr4, Aurka, Tnk2, Yaf2, Trim54, Slc37a4, Cilp2, Plaat1, Kera, Ccdc3

Gene list: Smyd1 Conditional Skeletal Muscle GSE71679 1
Study: GSE71679
